# CPC008 VCAP 6H-ncgc00238537-02-10.0

Organism: Homo sapiens
Source: Enrichr library LINCS L1000 Chem Pert
Set type: genes differentially expressed after treatment with a drug or compound
Resource: https://clue.io/

Up-regulated or higher (7):
ARPP19 ZZEF1 ZSCAN16 ZSCAN12 TSPAN6 ZYX GDI2

Down-regulated or lower (15):
ALDH9A1 ALDOA CAST CCT8 CFLAR CLEC1B KIF5C KNG1 KRIT1 NPAS2 NR0B1 NR0B2 NTRK2 TMEM161A YRDC
